Organism: Homo sapiens
Source: CM4AI KOLF21J CRISPRi Gene Perturbation Atlas, Harmonizome

Up-regulated genes (256):
ABCB1 ACMSD ACP4 ACSL4 ADAM12 ADH6 ADRA2B AGBL2 AGXT2 AHSG AIRIM ALDH3B1 ANGEL2 ANGPTL4 ANKHD1 ANKRD61 ANO9 ARL2 ARMC1 ARPP21 ASPG ATOH8 ATP10B ATP1A4 ATP2B3
B4GALT3 BCL2L10 BCL6B BHLHA15 C11orf87 C1orf87 C1QL3 C3 C5AR1 C5AR2 CAPN3 CBR3 CBX4 CC2D2B CCDC22 CD52 CES3 CFAP126 CFAP300 CFAP54 CFAP70 CLDN23 CLEC1B COA1 COL16A1
COLEC11 COX6B2 CRYGS CTSF CXCR2 CXCR6 DDB2 DENND6B DNAH6 DPH2 DUSP8 ELAVL3 EMILIN3 EPN3 ERICH5 ERN2 FAM162B FAM163A FAM43A FIBIN FMO3 FOXJ1 FOXO6 FXYD3 FYTTD1
GABRA2 GABRG1 GABRR1 GDF3 GIPR GNG2 GOLGA8H GOLGA8N GP5 GPRASP2 H2AC1 H2BC1 H2BC18 H3C14 H3C4 HBQ1 HCN2 HSD11B1 HSD17B6 HSD3B7 HSPA14 IDUA IER5 IFFO1 IFFO2
IFI6 IL11RA IL2RA IL33 ILDR2 INMT IQCC JAKMIP1 KBTBD12 KCNAB1 KCNAB3 KCNC3 KCNF1 KIZ KLF1 LBHD1 LHCGR LHX6 LIPI LKAAEAR1 LOC124902436 LRRC34 LRRC39 LRTM3 MAFB
MAP10 MAP7D2 MAPK6 MCMDC2 MCU MDP1 MORN3 MRPL53 MTSS1 MYB MYBPHL MYL5 MYO16 MYOM3 NBPF10 NBPF14 NCAN NCAPG2 NDUFS4 NELL2 NFKB2 NHLH2 NINJ2 NLRP2 NOD1
NOL11 NPIPA9 NPIPB12 NPPC NPR2 NR1I2 NRP1 NTN5 ODAD3 OXCT2 P2RY12 PADI2 PCDH9 PCDHA1 PCDHAC2 PDE1C PDE6A PEBP4 PHOSPHO1 PIP4P2 PLA2G2A PLET1 PLK3 PMAIP1 PMP22
PNPLA5 POLR2H POU2F3 PPP3R1 PRIM2 PRKD2 PSKH2 PTPRD PYROXD2 PZP RAB20 RAD9B RASSF10 RBM12B REN RIGI RNASEL RPS6KC1 RPUSD2 SAMD15 SCN4A SCPPPQ1 SDR42E1 SHLD3 SIGLEC15
SIX3 SLC10A1 SLC10A6 SLC22A1 SLC23A1 SLC4A1 SLC9A1 SMCHD1 SMIM47 SOX11 SPDYE2B SPN ST8SIA2 STK32A SYNJ1 TAPBPL TBX15 TFAP4 TFF3 TGFBR3L TGM1 TIMM22 TLE2 TLR3 TMEM140
TMEM190 TMPRSS11E TRAF1 TRIB2 TRPV1 TRPV6 UHRF2 UNC93A UPK3BL2 USP6 VSTM5 WFDC1 YAF2 YARS2 ZBTB46 ZCWPW1 ZFAND4 ZNF154 ZNF19 ZNF267 ZNF470 ZNF488 ZNF491 ZNF502 ZNF563
ZNF774 ZNF843 ZNF845 ZNF888 ZSCAN23 ZXDB

Silenced gene: BUD23
